Organism: Mus musculus
Source: Enrichr library Gene Perturbations from GEO
Set type: genes differentially expressed after knockdown, knockout, mutation or overexpression of the named gene
Resource: http://www.ncbi.nlm.nih.gov/geo/

Up-regulated or higher (333):
Slc46a1, Ccl8, Pcdhb9, Fxyd3, Dcpp3, Thbs4, Btc, Tubb2b, Spin2c, Csn2, Fetub, Errfi1, Matn4, Fgl1, Itga3, Npc2, Qrfpr, Bpifa1, Col9a1, Cuzd1, Unc5c, Ca2, Tpd52l1, AW987390, Clip4,
Pdlim4, Necab2, Fam47e, Slc34a2, Crlf1, Ppp1r36, Rdh10, Phyhd1, Fosl1, Asb11, Arc, Dbndd1, Acp3, Atp10a, Exoc2, Slc7a3, Rprm, Dmrta1, Cpne5, Bzw2, Hoxb6, Lonrf3, Hpcal4, Casp3, Col4a6,
Iqgap2, Zbtb12, Lipk, Cldn2, Ifi202b, Ptpn22, Alcam, Supt16, Cdcp1, Trgv3, 4833413G10Rik, Phlda2, Gjb4, Krt20, Fhod3, St3gal1, Grem1, Vcl, St3gal4, 9130004J05Rik, Slfn10, Upk3bl, Ephb3, Rasl11b, Lrrc26,
Lgi2, Cltrn, Ifi27l2a, Ank, A130078K24Rik, Aldh1a2, Galnt7, Abhd1, Spns2, Hspa2, Tgm1, Tmem178b, St8sia2, Hbegf, Igf2bp1, Serinc5, Lemd1, Vsig8, Coxfa4l3, Runx1, Klhl42, Fcna, Ncmap, Glb1l2, Tns3,
Gjb3, Sdc1, Nradd, Junb, Cyp27b1, Akr1b8, Egr3, Tnfrsf12a, F5, Efnb2, Folr2, Tmem87a, 1110006E14RIK, Csn3, Nt5dc2, Ptpn2, Serpinb11, Cpa4, Pgf, Sprr1a, 9330161A08RIK, Pcdh11x, Exd1, Comp, Sult2b1,
Vat1l, C1qtnf3, Tnfrsf18, Birc5, Kctd12, Slc4a7, Cst12, Spmip3, Rwdd2a, Clu, Amph, Tmem40, Slc5a9, Slc22a21, Tll1, Csprs, Sfrp1, Ttc9, Osmr, Areg, Camk2d, Ggt5, Pglyrp1, AA409587, Mme,
Hmga2, Cst6, Cstdc2, Cda, Cdkn1a, Scgb3a2, Xaf1, Ptpn13, Tchh, Ndrg1, Syne4, Evc2, Penk, Pabpc4l, Ereg, Mcpt2, Inhbb, Elk3, Tubb2a-ps2, H6pd, Dusp2, Gem, Pdgfd, Frmd4a, Ptprn,
Slc39a14, Homer1, Cntn1, Erbb2, Egr1, E430024C06RIK, Slc1a1, Napsa, A630038E17Rik, Il1rn, 1110038B12Rik, Cacna2d1, Sftpa1, Tpm2, Bcl2l14, Mapk11, Gm10375, Adcy3, Lratd1, Hoxb5os, Sec14l4, Elapor2, Phgdh, Col18a1, Rasgrf1,
B4galt6, Cenpt, Foxq1, Cacng1, Smox, Prss16, Nab2, 1200016E24RIK, Npy, Bmper, Cpa3, Bmyc, Trpa1, Rrad, Malt1, Sdcbp2, Eda2r, C130057M05Rik, Mboat1, Arnt2, Gm3579, Fam89a, Stc2, Rbm11, Gpr83,
Plac8, Plcd3, Fos, Hdac6, Fmod, Cavin4, Mia, Trgv4, Mmp3, Myom1, Sinhcaf, Dusp5, Ssbp4, Dlk1, Ier2, Col25a1, Nmu, Pmp2, Sema4g, Nkx2-2, Dcpp2, Hs3st1, Galnt12, A2m, Asb9,
Nptx1, Cck, Trim30d, Tspan2, D330040H18Rik, Ivl, Egr2, Tgfbi, Isg15, Shisa2, LOC624295, Ociad2, Cdk1, 2200002D01Rik, Il7, Prrx2, Slc23a3, Pkp1, 1200015M12Rik, Dnajc13, Irs4, Plch1, Fads3, Plek2, Ankrd42,
Chst1, Fgd6, Trim29, 9630001P10Rik, Tekt1, Sprr2i, LOC102635020, Togaram2, Ripk3, Hmga1b, Fam3d, Sting1, S100a14, Timp1, Pitpnm2, Ell3, Socs3, Sftpb, Dsc2, Nrk, 2310065H11Rik, C2cd4b, Slc22a15, Lad1, Muc1,
Kng1, Septin9, D18ERTD232E, Tmem178, Lcn2, Srd5a1, Smim48, Arl4c, Bnc2, Sostdc1, Stbd1, Prkg2, Sntg2, Cntn3, BC023105, Ifi44, Vash2, Gadd45g, Sftpd, Kctd4, Mical1, St8sia6, Dennd2a, Tnik, Cyp4b1,
Sema3a, BC064078, Cma1, Ptgs1, Has2, Cand2, Ccnb1ip1, Fam184b

Down-regulated or lower (266):
Lhfpl5, Snhg11, Oxct1, Snap91, Pnoc, Grp, Ptgds, Lypd6, Nt5e, Ccn4, Chgb, Cytl1, Gys2, Scg3, Gpr179, Gdf15, Gdf10, Pcsk2, Olfm4, Pcsk1, Slc25a33, Plin5, Snord123, Trnp1, Gpx2,
Aif1l, H2-Q10, Snap25, Cxcl13, Dio1, Cd1d1, 2610028H24Rik, Arhgef37, Tes, Pde9a, Sh3tc2, Aph1c, Npffr2, Mmd, Bnip3, Gm15706, Mlxipl, Aplp1, Sco1, Kit, Tmem255a, Cidea, Greb1, Dgat2, Ecrg4, Unc80,
Gipc2, Cox7a1, Foxa2, Syt9, Ca8, BC034902, Lrp11, Arhgef10, Lefty2, Mir692-1, Egln3, Fhad1, Snca, Wnt4, Mup2, Hpse, Ceacam10, Scnn1g, Chst7, Tst, Gkn3, Usp2, Tlr2, Nap1l5, Adig,
Clic5, Insm1, Snx31, Fkbp1b, Optn, G530011O06Rik, Fbp2, Cdo1, Khdrbs3, Spag1, Plin4, Wfikkn2, Zdbf2, Susd2, Arhgef33, Slc35d3, Cxcl10, Xylb, Tmt1a2, Dpyd, Tmem71, Arhgap22, Gsta3, Prmt8, Pln,
Ripply3, D630024D03Rik, Gli2, Shisa4, Cd40, Scube2, Slc24a3, Uchl1, Fasn, Klf15, Cldn23, D430019H16Rik, Slc5a8, Lamb1, Stmn3, Tmem59l, Sfrp5, Ucp1, Lcn8, Tmod1, Elovl3, Wfdc18, Clstn2, Gnmt, A330048O09Rik,
Kank4, Cfap144, Sez6l2, Myh8, St6gal1, Cckar, Gpnmb, Slc2a6, Hlf, Lgals3, Scnn1b, Timp3, Agr3, BB144871, Rtn1, Sord, Adm, Fbp1, Samd4, Rbp4, Derl3, Pygm, Scnn1a, Slc43a2, Mmp13,
Lypd6b, Orm1, F2rl1, Emilin2, Calca, Cidec, Sema3e, Resp18, Tcerg1l, Aph1b, Scg2, Flvcr2, Lmod2, Retn, Pabpn1l, Pde5a, Ubd, Tmem120b, Paqr9, Ppbp, Fgfbp1, Cfap20dc, Pdk1, LOC100048884, Krt80,
Tppp, Acsbg1, Smoc2, Lgi3, Mboat2, Camk1g, Aqp6, S100b, Alas2, Nqo1, Glrb, Cd79b, Zfp9, LOC100505173, Adh1, Hopx, Kcna5, Slc5a5, Cd59a, Kcnj16, Ca4, Slc36a2, Ak7, Clec1b, 4931408D14Rik,
Fbxl16, Fam174b, GM19550, Pgcka1, LOC100503611, Sgcd, Ppp1r3b, Sst, Sgpl1, Gstm1, Actc1, Herpud1, Chn2, Nkd1, Akap19, Pir, Pfkfb1, 2010004M13Rik, Nrg4, 4833423F13Rik, A830021M18Rik, Klhl29, Tmem52, Tubb1, Rnf152,
Edn1, Ywhaz, Aspa, Slc66a3, Efhd1, Asgr1, Gm17767, Dner, Slc16a12, Nnat, Tbx22, Ttr, Fbln7, Cadm3, Serpinb2, Inmt, Moxd1, Tesc, Apoc1, Enkur, Kifc3, 9630013D21Rik, Pon1, Pcsk1n, 9430081I23Rik,
Dnaja4, Actr3b, Cited1, AI844685, Mmp12, Creld2, Cxcl11, Ascl1, Mapk4, Padi4, Gabrb3, Mtmr7, Il15, Acsm3, Otop1

Gene list: Ret mutant mouse GSE10743 sample 1870
Study: GSE10743
